Set: GSE213410 0 V 3 CALCITRIOL HUMAN
Species: Homo sapiens
Database: Enrichr library RummaGEO DrugPerturbations 2025
Study: GSE213410
Set type: genes differentially expressed after treatment with a drug or compound
Resource: https://rummageo.com/

Up-regulated or higher (121):
ABCA1, ABCB1, ACMSD, AKAP3, ALPK3, ANKRD30BL, ANKRD34B, ARHGAP36, ARL17B, ASTE1, ATP1A2, B3GALT1, B3GALT5, BLACAT1, C22orf42, CEBPZOS, CHCHD2, CRYZ, DCTN5, DDX3Y, DPEP1, DPYSL5, EIF1AY, ERG, ETS2,
FCGBP, FLRT2, FOS, FRMD1, GDPD2, GLYAT, GPR176, GRIK3, GRK7, GSTT2, GSTT2B, H2BC3, H3-7, H4C15, HCK, HECA, HS3ST3B1, HSPA1A, HSPA1B, HSPA8, HYAL3, IRAK1, IRX5, IRX6, KCNH5,
KCNK9, KDM5D, KLHL34, KRTAP5-11, LDB3, LIAT1, MAFB, MAP6, MCCC2, METAP1, MGAT4C, MYRFL, NAIP, NCOR2, NEK9, NGRN, NLGN4Y, NOMO3, NPTX1, NSG1, OBI1, P2RX1, PAPLN, PCDH11Y, PDE10A,
PLEKHA6, PPP1R17, PRPH2, PTAFR, PTPN20, RGPD8, RORB, RPS4Y1, RRP1B, SALL3, SERF1B, SLC37A1, SLITRK2, SMN2, SPOCK3, SRY, TAC3, TBL1Y, TBX10, THNSL2, TMEM132B, TMEM163, TMSB4Y, TNFRSF11A, TNFRSF8,
TRIM4, TSHZ3, TSPYL5, TYW3, URB1, USP9Y, UTY, VPS37B, WNT5A, XKR7, ZFY, ZNF132, ZNF248, ZNF280D, ZNF454, ZNF544, ZNF562, ZNF680, ZNF726, ZNF732, ZNF835

Down-regulated or lower (175):
HHIP, FAAH2, MICOS10-NBL1, APLN, DND1, UVRAG, EGFL6, TBX1, GLT6D1, MT2A, RGPD1, FGF13, GATA4, XCL1, CD99L2, TLE7, HLA-B, PABPC5, LRRC61, PNLIPRP2, H6PD, ARRB1, MMP9, PIR, DUOXA2,
HLA-DQB2, FOXB1, NPY5R, HLA-C, ARSL, PCDHB5, COL4A5, DUOXA1, RNASE1, FUT1, TAFA5, NLRP4, PCK2, MT1F, DPEP3, GDA, PDGFB, NLRP12, FAM90A12, TFE3, PIWIL2, PRSS21, RGS11, STC2, COL4A6,
GSTM4, MYH14, SLC2A14, GDF15, OSR1, CEBPB, PTPRN, TUBB8, LUZP2, RASAL3, HTR1F, TRDN, RPL9, PIM2, BST2, BCL11B, FBXO43, MEF2B, GALR2, CRISP2, NOXA1, TRANK1, ISL2, FAT4, H3C7,
GPR37, NLRP2, ACTA1, POTEE, HSPB2, SESN2, LILRA6, ZNG1F, NECTIN4, SEPTIN5, GADD45B, RIPOR2, ARHGEF25, LRFN5, NANOGP8, NKAPL, TMSB4X, CD99, FEZF1, PKIB, OPTN, C19orf85, CAPN2, GSTM1, SLC8A3,
DDIT4, IFITM3, FGF3, HPCAL4, POTEI, LHFPL1, PM20D1, C19orf67, PCDHA7, PAPPA2, TSC22D3, UBA1, H2AC19, NR1I2, H2AC11, STMN2, COXFA4L2, POTEF, FAM24B, PCDHA6, TCEAL1, PLEKHA2, INHBE, CHAC1, MDGA2,
TRIB3, C17orf107, PCDH10, PRSS41, MAGEB17, RNF212, RGPD2, ZNF560, CTSF, DPPA5, C19orf33, CYP4F22, AREG, LEFTY1, PHLDA1, RHOH, PEX6, PCDHGB5, ARHGAP25, CCSAP, SSX4, LDHD, PPP1R3B, ZNF699, CRLF1,
PSMB9, PMAIP1, CXXC1, VEGFA, LGALS12, ZNF578, CHODL, QNG1, UTF1, AADACL3, LGALS1, FGF4, PTPRQ, TGFA, LCN9, ZNF619, FOXJ1, ERAS, ERVH48-1, ABHD12B, DACT1, DDIT3, HTR2C, FA2H, RBM46
